Striatum RNA M43 Module (Ivory) PMID26900923
Homo sapiens, Enrichr library HDSigDB Human 2021

Study: PMID:26900923
Set type: gene signatures collected for Huntington's disease research
Resource: https://www.hdinhd.org/

Genes (222):
ABCG4, ACAD11, ACADVL, ACOT7, ACOT9, ACOX3, ACSL5, ACTR1B, AEN, ALG2, ANKRD9, ANO4, ANXA5, ANXA9, AP1B1, APBB1, APOL1, APOL2, APOL3, APOL4, ARFGAP3, ARVCF, ASB13, ASB16, ATG4A,
ATG7, ATP9A, BCOR, CACNG7, CAPZA1, CCER2, CD99L2, CDKN1B, CEACAM16, CEND1, CGRRF1, CHAC1, CHPF2, CLEC2L, CLIP2, CLIP3, CLYBL, CNPY4, COX7A1, CXCL5, CXCL6, DEAF1, DEF8, DGKA, DNAJC4,
DRC2, EEF2, EFNA5, EHD4, EML2, ENO4, ENPP3, EXOC3L1, FAAH, FABP7, FAIM2, FAM185A, FANCF, FASTKD1, FASTKD2, FEZ2, FKBP1B, FUCA2, FZD9, G6PC3, GALNT10, GDAP1L1, GFOD2, GGT7, GINS3,
GKAP1, GLRX, GNAI2, GOSR1, GPATCH2, GPC1, GPR108, GPR137, GPR162, HADHA, HAUS8, HEXIM2, HGS, HHIPL1, HPS6, HSD17B4, IFNGR2, KLC4, KLHDC2, LANCL2, LARP1B, LETM1, LIMK2, LMBR1L, LMX1B,
LY6E, LY96, LZTR1, MAGED2, MAPK8IP2, MAPKAPK2, MARK4, MGST3, MIGA2, MOB3A, MOSPD1, MSI1, MTHFD2, MYL6B, MYO1C, NAP1L4, NDRG3, NICN1, NKPD1, NUDT22, OS9, PANX2, PAOX, PDK2, PDSS2,
PGAM1, PGAM4, PHYH, PIK3CD, PKDCC, PLEKHS1, PMF1, PMF1-BGLAP, POF1B, POFUT2, POLL, POLR1E, POLR3C, POLR3GL, PPP1R3F, PPP3CC, PRKRA, PRMT3, PRMT5, PRMT6, PRMT7, PRSS16, PSMB10, PSTK, R3HCC1,
RAD51AP2, RAP2A, RARA, RBBP8, RHEBL1, RHOV, RPH3A, RUSC1, RUSC2, SCRN2, SELENON, SERGEF, SILC1, SIX3, SLBP, SLC10A7, SLC19A2, SLC27A4, SLC2A6, SLC35E3, SLC45A1, SLC5A5, SLC5A6, SLC9D1, SMYD2,
SNAP47, SPATS2L, SPMIP8, SRC, ST6GALNAC4, STAMBPL1, STMN2, STMN3, SULT4A1, SYP, TAGAP, TAMM41, TBC1D13, TBC1D22B, TBKBP1, TCEA2, TDRD3, TEP1, TLCD3B, TM9SF1, TMEM200C, TMEM202, TMEM63B, TNFAIP1, TNFRSF11A,
TNIP1, TRAPPC9, TRIM3, TRMT2B, TRPM4, TTLL12, TTN, TUBB2A, TUBB2B, TUFT1, TXNRD2, UBLCP1, ULK1, VWA5B2, WDR1, WDR41, XRCC2, YWHAG, ZBTB7C, ZBTB8B, ZNF367, ZYX
